Organism: Homo sapiens
Source: Enrichr library Sciplex Drug Perturbation Signatures 2025
Set type: genes differentially expressed after treatment with a drug or compound
Resource: https://jaspar.elixir.no/

Up-regulated or higher (500):
RPS8 PTPRE LAPTM4B DENND4C SEMA3C METRNL VAV2 COPA SLC19A1 EIF5B UBAP2L CAMSAP1 SFSWAP TCERG1 HERPUD2 USP1 RAB31 CTCF ATAD2 NAV3 ADIPOR2 PRDX5 INSR USP9X PHACTR2
BRCA2 TAB2 PKN2 IREB2 PCNX4 LSR PTPN14 ATP9A IARS1 ARHGAP1 ATF7IP TGOLN2 ELK4 CCDC47 SFPQ FHIT TRAK1 WNT7B GLRX3 NEBL SKIL PHF21A CCDC83 UBE2H SHROOM2
PTGES2 OTUD4 TJP1 DTNBP1 CTNND2 HECA KIAA0232 RPS15 NHERF1 FTH1 EIF3E POLD2 CHD1 PARK7 MRS2 ZNF43 PARD6B HSP90AB1 YWHAE RHOBTB3 CREB3L2 WASF2 APOD METRN RNF149
EIF4G1 EP400 SLC44A1 RPS21 MACC1 NALF1 ANKRD28 MAN1B1 ZNF721 ASAP2 CD9 ZNF385B RPL15 EIF2AK2 ACBD3 XRCC5 SPTLC2 NECTIN2 DDTL FANCA RPL34 TAF1 CSDE1 PCNP MYO6
AGR2 THOC1 SFXN1 MAP4 PELP1 ULK1 NCAPG2 SCD NOTCH3 BMPR1A RPL35A PRAG1 RNF168 PRKAR2A SEC61A1 EFTUD2 HUWE1 UBA1 RPS12 UBE2D3 RPL4 ZHX1 RAP1B FAM13B PFDN4
EEF1A1 RACK1 RPS18 NFATC2IP TPR MAPK9 SLCO3A1 FBXO22 SMU1 HEATR6 SH3BP5 RERE MPHOSPH9 NCOA2 RDX DNAAF5 RPS29 TBC1D22A ARF3 TPM1 ITM2B NKAIN1 FZD6 TMBIM6 GRAMD1A
MAP3K2 SEMA4B TM9SF2 SLC25A24 RAB22A PROC RMND5B FN1 TMEM150C YWHAB DSTYK EIF3B SEC24D TCF12 RPS27A YWHAZ GRB2 CMBL GLYR1 ATRX COBL FGF12 RPL7L1 RPS6 CPA6
HDGF B4GALT1 KMT2A UBB APBB2 TPM4 SMARCA2 CLSTN1 RPL19 APPBP2 EEIG2 CAPNS1 DIP2B FBXW7 EIF2AK1 MDN1 PTPRK FNBP1 SIL1 CLASP1 COIL CARM1 RERG JAK1 LDLRAD4
DSTN ZFP36L2 ADRM1 ACIN1 CLU CDK5RAP2 CXXC5 RPL13A SPC24 RANBP2 PPP6R2 PPP1CB FBP1 SET RPL38 MECOM REPS1 AKAP13 MYO1E KIF13A RABGAP1 PFN1 ENSA PERP FGD4
ENO1 LRRFIP1 METAP2 RAB11FIP3 TTC3 WDR82 COA1 TMEM14B OSBPL8 H2AX TPI1 BTBD7 RABL6 RAI1 NRIP1 NPC1 ZRANB1 ALG12 MED29 DEK NQO2 PAPOLA MAP4K3 CDYL2 MAPKAPK2
TPD52L2 TASP1 ILF3 H3-3B GMDS EIF5 MIDEAS VMP1 SUPT20H CLIC4 SUCO ARMC8 SEC23A COL4A5 PPDPF PRICKLE2 MEF2A RSRC1 SLC9A2 NEO1 FBXW5 ASH1L RSL1D1 RPLP0 HACD2
AREG ARFGAP2 GPRC5A SERINC1 MAPK1IP1L NEDD9 CTBP2 TANC2 ERBB4 DDX6 MLEC QSOX1 PRRC2C RPL30 ATP13A3 UBXN2A WDR26 MED13L ZC3H18 PTPRF ZCCHC7 GOLGB1 LRP1B SERINC5 ZNF148
DHX36 LRPAP1 SHISA9 MSH3 BRD3 RBM6 TRIR SLC30A6 FOXP1 TCF20 BMP7 LAMP2 INPP4B FHIP1A EIF3A RMND1 ARB2A HMGN1 CDK12 SPPL2A PAPSS2 GLCCI1 SIK2 NDUFV3 PIK3R4
COL18A1 SELENOI NPM1 SCAF11 SLC25A1 DDOST ETF1 SLC24A3 CATSPERG EIF3I ZMYND8 PHLPP1 KMT2C PLCB1 RAB3D HIF1A SERPINA3 EP300 MYH10 MYBL2 RPS2 SHTN1 RSL24D1 SH3D19 PMEPA1
PWWP2A AIG1 SEC16A ABTB2 ARTN ANKS1B SYT1 KPNA1 PER2 CACNG4 EEA1 PPP2R5E ACTG1 NRCAM ARHGAP29 GAPDH MRPL13 RPL3 SPPL3 PTTG1IP LY6E CLIP1 PCM1 M6PR SSBP2
ECE1 ENY2 ARSG RPL5 RAPH1 GOLPH3 RGS17 VASP AK8 MYH9 CHPF CBX1 OLA1 PRKCSH LOC112694756 MBNL1 RPL8 PABPC1 NINJ1 CUL1 ARID1B CSE1L KLF6 NCOA1 SYNGAP1
ELOB SOX4 SEC63 REV3L SMIM14 IER2 PITPNC1 U2SURP N4BP3 RNF115 HINT1 BCL7A MIPEP CYP20A1 TRIM24 QRICH1 BRIP1 MARVELD2 HMCN1 ABHD2 DENND4A ZNF367 RSBN1L MUC16 TSC22D2
NPNT SSH2 FERMT2 DMXL2 TUFT1 TOR1AIP2 ZER1 NF1 HNRNPC RPSA METTL2A ZNF217 IFI6 SLC9D1 NIPBL NHS WEE1 ADGRV1 ASXL2 SH3GL1 RNF10 DSPP MLXIP PIGU CKAP5
ANKRD11 HECTD4 SMARCC1 LONRF2 FANCC TRIM37 NSD1 EMC10 GLRA3 GPAA1 FAM217B ANK3 SASH1 PPM1H CRCP RPL29 CDPF1 ANKRD50 TANK KTN1 BAZ1B SYNE2 PRKAR1A CAND1 SEC62
TOB1 CALR EIF2S2 PAWR RPL12 XPO5 ATP2B1 POGZ RPS11 SMG1 RPL11 TCEAL6 ACTR3 PRTG ZNF91 POU2F1 POTEF DHX9 RBM39 OS9 LRIF1 SLC39A6 TFDP2 EPHA4 STXBP5

Down-regulated or lower (497):
FXYD3, LCOR, SURF4, RALGPS2, TMTC2, CHD1L, SETD5, UTP14A, SLC20A2, TAF3, KMT2E, PKP4, MICAL3, WWOX, NFAT5, SMC4, SPTBN1, USP13, IGF1R, PRKAR1B, IGFBP5, HSPA9, ANKFY1, NCOR1, XBP1,
ORC5, MBTPS1, SAMD4B, FZR1, AFF1, SETD7, GATA3, ANXA4, CEP164, MLPH, RUSC2, SIPA1L3, CYP1B1, FGF13, SCLT1, CCDC7, WDR45, TXNRD1, FUT8, TET2, BCL2, CELSR1, PHC3, VPS39, ARIH1,
MICU1, PRKCE, ORMDL2, LNX2, DNMBP, PHACTR4, SLC12A2, APOLD1, NDUFS1, CLPTM1, ARHGEF28, RPS3, ZNF354A, DCAF7, DNAJB6, IMMT, SPICE1, MALRD1, AKAP8L, FANCI, MCCC2, C2CD5, ZFHX3, DST, PDLIM5,
UBR4, KIF1B, NDUFA13, MRPS25, THSD4, ELAPOR1, ERGIC2, FANCM, ARMH3, EXOC1, ERN1, PSD3, BLM, RPL36, NHSL1, SEC14L1, NGLY1, NBEA, CANX, NRP1, MEIS2, EPB41L5, CHLSN, ACTN1, SEZ6L2,
MUSK, MBOAT7, BCAP31, TMLHE, AK1, PRR11, MAP7, PI4KB, CADPS2, CYRIB, ESCO1, SUPT16H, ANXA11, ARL6IP6, KIF5B, TNKS2, MAP4K4, MON2, RSF1, DCPH1, CBFA2T2, DTNB, NAA25, KDM3B, POLR3C,
SYNRG, SRPK2, OTUB1, TAC4, SNED1, TUBA1C, TMOD3, INPP4A, SLC33A1, UBTF, GDI2, EEF2K, H2AC6, RNF216, SLC19A2, AP2M1, SLX4IP, GALC, UNC13B, PPP1R10, CUL5, PHF14, CUX1, TRIO, SLC6A14,
KSR2, UBC, TENT2, RANGAP1, MSI2, AKT1, DNASE1L1, PSMD5, BBS9, TTC7A, GNA14, PHGDH, SERGEF, ALKBH1, ATG7, MZT2A, CC2D1A, RPL26, KIAA2013, ASPM, ITPR2, FRYL, AMZ1, ATXN7L1, FOXJ3,
GALNT10, SHANK2, USP8, SAE1, TEX10, CD63, IQGAP1, CLDN7, UBAP2, YLPM1, MROH1, MYO1B, PLXDC2, CAMKMT, MCM4, TTC28, MARK3, GPHN, CAMK2D, SRGAP1, BICDL1, IQANK1, ELOF1, KRT8, RABIF,
UBA2, TBC1D32, GPC6, DYNLL1, AFF4, ATG5, FOXM1, RREB1, MECP2, ESYT1, CLTC, RAB1A, RALY, LMBR1, PARN, CCT2, KCTD3, DHTKD1, KAT6B, ZNF652, TRUB2, RAD9A, ADAMTS19, AP1B1, RC3H1,
KCMF1, STIM1, SLC25A29, ATP6V1H, BCAS3, ATXN1, MACF1, NPDC1, TCF7L2, FLNA, COPB1, CCT3, LRCH3, SMG6, ZDHHC20, GFRA1, CAPN1, DYNC1H1, TMEM164, RAD51B, ITPRID2, TMEM117, USO1, NECAB1, RIPK2,
INTS6, GRHL2, PACS2, COX6B1, USP6NL, JARID2, PHKB, RPL37, NPAS3, FOXK2, SACK1H, SLC7A2, GGA2, ST8SIA6, ASCC3, E2F3, NR6A1, LARP1, TXNDC16, AKAP9, CCDC125, CLEC2D, PLCH1, NEDD4L, SAPCD2,
DDX17, RAP1A, SMURF1, SLMAP, PSMD12, SMG7, HECTD1, SOS1, MBD5, GLO1, RGS6, SPIRE1, KIF18B, SPTAN1, CARHSP1, WNK1, TCF25, PHLDB3, ROCK1, TOM1L1, ATIC, PLEKHA5, SMYD3, HELZ2, DIP2C,
PLEKHA7, ESR1, RNASE3, DENND1A, CSNK1D, WWP1, NSMCE2, UQCC1, PHAX, RFX3, TUBD1, CKAP4, SETD2, MYO5C, CNOT4, DNAJA1, MYOF, FOXRED2, TTC7B, PTK2, STK38, GNGT1, NT5C2, VEGFB, INTS2,
TERF1, RASSF8, CEMIP2, HERC1, CDC42BPB, MAGED2, KCNJ3, NBEAL1, PBX3, ZNF638, KDM4B, RPL37A, MTCL2, LRIG1, LLGL2, TIAL1, TRIM56, DRAM1, SENP1, ITCH, LRRFIP2, RPS6KA5, TM7SF3, PHYKPL, PAFAH1B1,
TNK2, ARHGAP26, EHMT1, LYPD6B, TRIM27, SETDB1, BRD1, DNAJC11, HS6ST3, PIGL, ADAM17, ZMYND11, BIRC6, PHIP, LTBP1, TSPAN14, PSMC3, PPP4R3A, PPP4R2, EIF4G3, VDAC2, RNF150, MACROD2, RAD18, PATJ,
KRT18, TM2D1, NAALADL2, KCNMA1, CAMSAP2, RANBP9, TLE1, DNAJC1, SLC4A7, RTN4RL1, PRKRIP1, AKAP10, CHSY1, GSE1, RPS19, MOK, CARS2, FAM193A, STARD13, ARHGEF9, TACSTD2, MKI67, RDH11, CBX4, SETX,
KPNA2, TENM3, PARD3, BAZ2A, SLC35B1, DENR, TTC17, EXOC6B, PPP1R13B, ST6GALNAC2, SIDT1, ADCY1, HSP90AA1, KLHL22, GATAD2B, ZC3H3, TBC1D9, TRAPPC8, GNPDA1, HDGFL3, COMMD1, MTA3, TEX14, DPY30, ZHX3,
EMP2, UEVLD, EVL, TFF1, AOPEP, TUBB4B, MRPL24, ABCA3, ZMPSTE24, CHORDC1, DDX42, XPR1, RFWD3, TMPRSS4, SMARCA4, EPN2, UBE2O, PDE7A, TRPS1, ELOVL6, TK1, NCKAP1, SYTL2, CERS6, NTMT1,
NRG3, LARGE1, KYNU, PXDN, RXRA, PSMA3, PSMD2, TOM1L2, GRTP1, TMEM64, PRKAG2, MACROH2A1, GSK3B, SEC13, SLC30A9, DTNA, RHPN2, NDUFAF2, TRIM33, MYCBP2, KIF4A, BTRC, ATXN2, GPBP1, SLC38A9,
CERT1, CALCR, TTLL10, MIS18BP1, MTDH, YAP1, KIAA0753, VAV3, KRT19, PPP5C, STC2, MAP3K1, HMGCR, ZBTB35, TUBA1B, RPTOR, SKA2, TOP6BL, SIPA1L1, PTPRA, SNX27, PREX1

Gene list: MCF7 CLEVUDINE 1ΜM 24H
